picotamide-6787
Homo sapiens, Harmonizome dataset CMAP Signatures of Differentially Expressed Genes for Small Molecules

Set type: small molecule perturbation
Association: gene-small molecule associations by differential expression of gene following small molecule perturbation
Measurement: gene expression by microarray

Increased expression (99):
- ABCB9 (ATP binding cassette subfamily B member 9)
- ARID4B (AT-rich interaction domain 4B)
- ARTN (artemin)
- ATF7IP (activating transcription factor 7 interacting protein)
- ATG10 (autophagy related 10)
- B3GNT4 (UDP-GlcNAc:betaGal beta-1,3-N-acetylglucosaminyltransferase 4)
- BIRC7 (baculoviral IAP repeat containing 7)
- BLZF1 (basic leucine zipper nuclear factor 1)
- BMP10 (bone morphogenetic protein 10)
- C1QTNF1 (C1q and TNF related 1)
- C1RL (complement C1r subcomponent like)
- C3 (complement C3)
- CADM3 (cell adhesion molecule 3)
- CCDC40 (coiled-coil domain 40 molecular ruler complex subunit)
- CD40 (CD40 molecule)
- CD58 (CD58 molecule)
- CLCF1 (cardiotrophin like cytokine factor 1)
- CNN1 (calponin 1)
- COL10A1 (collagen type X alpha 1 chain)
- DGCR8 (DGCR8 microprocessor complex subunit)
- DNAJC4 (DnaJ heat shock protein family (Hsp40) member C4)
- DOK1 (docking protein 1)
- DUSP9 (dual specificity phosphatase 9)
- EDAR (ectodysplasin A receptor)
- FCN2 (ficolin 2)
- FGF6 (fibroblast growth factor 6)
- FRMD1 (FERM domain containing 1)
- GAB2 (GRB2 associated binding protein 2)
- GBP1 (guanylate binding protein 1)
- GDF3 (growth differentiation factor 3)
- GLIPR1 (GLI pathogenesis related 1)
- GOLGA8A (golgin A8 family member A)
- GPR25 (G protein-coupled receptor 25)
- GSPT1 (G1 to S phase transition 1)
- HECW1 (HECT, C2 and WW domain containing E3 ubiquitin protein ligase 1)
- HLA-DRB1 (major histocompatibility complex, class II, DR beta 1)
- HLA-E (major histocompatibility complex, class I, E)
- HOXA4 (homeobox A4)
- HTR1D (5-hydroxytryptamine receptor 1D)
- HYAL3 (hyaluronidase 3)
- IL1B (interleukin 1 beta)
- ITGA3 (integrin subunit alpha 3)
- JAK3 (Janus kinase 3)
- KCND3 (potassium voltage-gated channel subfamily D member 3)
- KCNN2 (potassium calcium-activated channel subfamily N member 2)
- KIAA0040 (KIAA0040)
- LRRC14 (leucine rich repeat containing 14)
- MARK2 (microtubule affinity regulating kinase 2)
- MBNL3 (muscleblind like splicing regulator 3)
- MDM2 (MDM2 proto-oncogene)
- MED6 (mediator complex subunit 6)
- MYBPC3 (myosin binding protein C3)
- MYOC (myocilin)
- NDRG2 (NDRG family member 2)
- NPAS2 (neuronal PAS domain protein 2)
- NXPH4 (neurexophilin 4)
- ODAD2 (outer dynein arm docking complex subunit 2)
- PAICS (phosphoribosylaminoimidazole carboxylase and phosphoribosylaminoimidazolesuccinocarboxamide synthase)
- PAPPA (pappalysin 1)
- PEX26 (peroxisomal biogenesis factor 26)
- PGAM2 (phosphoglycerate mutase 2)
- PITX2 (paired like homeodomain 2)
- PLD3 (phospholipase D family member 3)
- PLXNB3 (plexin B3)
- PSG3 (pregnancy specific beta-1-glycoprotein 3)
- PTGDS (prostaglandin D2 synthase)
- PTGER3 (prostaglandin E receptor 3)
- PTHLH (parathyroid hormone like hormone)
- PVR (PVR cell adhesion molecule)
- RAD51 (RAD51 recombinase)
- RAPGEF5 (Rap guanine nucleotide exchange factor 5)
- RPL23AP32 (ribosomal protein L23a pseudogene 32)
- RPS4Y1 (ribosomal protein S4 Y-linked 1)
- SHOX2 (SHOX homeobox 2)
- SIVA1 (SIVA1 apoptosis inducing factor)
- SLC47A1 (solute carrier family 47 member 1)
- SLC7A8 (solute carrier family 7 member 8)
- SMARCA1 (SNF2 related chromatin remodeling ATPase 1)
- SPAG8 (sperm associated antigen 8)
- SPIB (Spi-B transcription factor)
- SPINK5 (serine peptidase inhibitor Kazal type 5)
- SPN (sialophorin)
- SPPL2B (signal peptide peptidase like 2B)
- ST3GAL5 (ST3 beta-galactoside alpha-2,3-sialyltransferase 5)
- STAT5B (signal transducer and activator of transcription 5B)
- STOML1 (stomatin like 1)
- TBC1D22B (TBC1 domain family member 22B)
- TJAP1 (tight junction associated protein 1)
- TJP3 (tight junction protein 3)
- TNXB (tenascin XB)
- TPMT (thiopurine S-methyltransferase)
- VASH2 (vasohibin 2)
- VPS37A (VPS37A subunit of ESCRT-I)
- VWA5A (von Willebrand factor A domain containing 5A)
- YPEL1 (yippee like 1)
- ZFP64 (ZFP64 zinc finger protein)
- ZNF41 (zinc finger protein 41)
- ZNF862 (zinc finger protein 862)
- ZSWIM1 (zinc finger SWIM-type containing 1)

Decreased expression (98):
RIBC2 IFI6 APOD TRPV1 TEP1 ATP8B2 GUSBP3 TOP6BL GPRASP1 ZNF286A CTSF CD79B DNAJB2 IRF1 FAM50B BAGE GLB1L2 NAGPA ARC XK NT5E CBL TBX19 METTL2B USP27X
ADRA2C THBS3 ZNF747 SEZ6L2 TRABD TCHH MINDY1 TRPM4 AAAS SLC35C1 VEZT ZFHX3 MUM1 LRRC61 NNAT FBXL15 CTDP1 SALL2 ROM1 KIAA0319L GAN KLC2 C19orf73 RANGRF LARP6
MAP3K1 CALCOCO1 HOXC8 TMEM53 CTAGE9 IRF9 GRTP1 LHX6 USP20 SLC68A1 LRP5L WDR25 ZNF205 PADI1 PCDH12 C22orf46P CD82 SLC12A9 MAST3 DUSP8 NOL6 CCDC134 SNAPC2 PGPEP1 KDM8
KDM5C BAG4 SKA1 NABP2 PLEKHA6 MTERF4 PHACTR4 INO80D TMA16 TRAPPC11 TRAIP IL4R ARHGEF10L SYNGR3 CCDC186 PLD2 MYO1E POMT2 RGS19 ZCWPW1 GRB7 HLCS CDKL3
